Organism: Homo sapiens
Source: Harmonizome dataset CMAP Signatures of Differentially Expressed Genes for Small Molecules
Set type: small molecule perturbation
Association: gene-small molecule associations by differential expression of gene following small molecule perturbation
Measurement: gene expression by microarray

Increased expression (99):
AKR1C1 KCNAB2 TXNRD1 PPP2R3A DOCK6 EN2 SLC25A16 FSCN1 KIAA0513 DDR1-DT HSPA6 PIN4 OTUB2 RCN1 LSS ATXN8OS CHAC1 TRIM16 TSC22D4 BTN2A1 CCT6B CTIF BIN1 MPP3 SQSTM1
PGBD5 TNFRSF10B LMO4 SGSM3 IL15RA GALE RAB3IL1 AIRE SLC7A1 EPB41L4B ASNS TK2 BTN2A3P STOML1 AKR1C3 LAMP1 RUFY3 NUPR1 KLF2 CA5BP1 OSGIN1 ALDH4A1 SLC48A1 RPS4Y1 ZNF205
STK24 RETREG1 HMOX1 SH3BP2 SUGP1 MAFF ZNF79 MED28 RABGAP1 GCLM HABP4 TES ADAP1 KRIT1 MTM1 RFPL2 ABCC3 SLC7A11 AKR1C2 AFF2 AFAP1 LMF1 PSD4 TRIO SMIM14
HERC5 PDLIM5 KCNQ3 ISG20 CCDC40 SDC3 PPT2 SIK3 SLC1A4 FOSL1 UBB HYMAI AP5Z1 ADAM17 ONECUT2 RPS6KA5 CPA4 TRPV1 CTBS RARA ETV5 BBS9 PMAIP1 ZNF45

Decreased expression (97):
DHRS1, ETV6, SLC20A2, FLJ11710, PTTG3P, ADAP2, BCL11B, FAM30A, A2M, GLI3, ALOX15, LRRC8E, PLCB3, AHCTF1, MAPK12, OPA3, NKX3-2, PRR15L, B3GNT3, ARHGDIG, DNAJC22, GMEB1, CYP1A1, RSF1, CCNP,
CORO7, FZD2, ZNF362, CEBPZ, ZNF767P, OAS3, TIGD6, CLSTN2, TMEM53, ZBTB48, SNAPC2, RNF19A, DOCK1, JADE1, DYRK4, GTF2A1, WLS, PRPH, TAOK1, SNX15, LCP1, PLXNB3, NFKBIE, COL9A2, CES3,
ANP32A-IT1, PIGQ, ST3GAL5, CIAO3, INKA2, TCTN1, ZNF358, IFI6, PKIA, PSTPIP2, KLHL25, KLF7, SLC22A4, GPRASP3, FKRP, ZNF646, GNG13, PPIP5K2, SLC67A1-AS, SLC25A21, PRODH, CNNM4, PORCN, LGR4, ADCY6,
MAGEF1, SOAT2, PTPRE, PHC1, ETV7, RNF126P1, RPRM, ZNF33B, LNPEP, UBE2L6, RAB8B, SLC2A9, RNF25, HTR1E, H2AC14, GNL3LP1, CLDN15, SALL2, ZFP69B, PPP1R14D, WWC2, SMAD7

Set: semustine-7540
